Silenced gene: TGFB1I1
Species: Homo sapiens
Database: CM4AI KOLF21J CRISPRi Gene Perturbation Atlas, Harmonizome

Up-regulated genes (196):
ACER1, ACER2, ACTL10, ALAS2, ALLC, ALPK2, ANKRD20A1, APOH, AQP9, ARSJ, ASB15, BAHCC1, BCL2L15, BCO1, BNIP5, BPIFC, BSX, BTG4, C11orf91, C22orf31, C3AR1, C4BPB, C5orf58, CA1, CAB39,
CARD6, CBX8, CD19, CD244, CEBPE, CELA3B, CELSR1, CFH, CFHR3, CHIT1, CHRM4, CHRNA2, CIROP, CLEC6A, CLIC4, CNR2, CRYBB2, CRYGA, CSF3R, CTNNB1, CTRB1, CXCR6, CYBB, DMBT1, DRD4,
E2F6, EGR2, ERFL, ERICH3, FAM25G, FAM81B, FAM9C, FBXO48, FCER2, FCMR, FOSB, FOXA2, FOXS1, GALNT5, GDF9, GGN, GHRH, GJA3, GOLGA8O, GOLGA8R, GOLGA8T, GPR22, GPR35, GPR52, GPR83,
GTF2B, H2BC1, H3C3, HACD3, HBA2, HNF1B, HPX, IFIT1B, IFT140, KCNE4, KIAA1755, KLLN, KLRK1, LAMC3, LGALS4, LGALS7, LMX1A, LPO, LRRC63, LSP1, LY6G6D, LYPD5, MAEL, MAGEA3, MAJIN,
MAMLD1, MEIS1, MKKS, MLC1, MLN, MS4A3, MUC7, MYO1G, NAPB, NKPD1, NPHP1, NRROS, NUTM2D, OASL, OLIG3, OPRD1, OR2AT4, OR4D2, OR4M2, OR52N2, P2RX3, PASD1, PAX6, PAX7, PCDHA8,
PCDHB8, PCM1, PCP4L1, PIK3C2G, PLA1A, PLAAT2, PLET1, PNLIPRP1, POMC, POTEI, POTEJ, POU2AF2, PP2D1, PPDPF, PPP1R14A, PPP6R2, PRDM12, PRG3, PRSS22, RHEX, RIOX2, RNF227, RPL10, RPRD1B, SAMD11,
SDHAF4, SDR42E2, SEPTIN14, SGCA, SIRPB1, SLC22A8, SLC38A3, SLC39A12, SLC9A2, SLC9A6, SMARCC2, SPATA46, SPMIP1, SPMIP9, SRMS, ST18, TACR2, TBX3, TBXT, TEKT2, TENT5D, TEX38, TEX48, THBD, TLR9,
TMEM117, TMEM275, TMEM40, TNFRSF9, TOMT, TPPP, TRA2A, TRDN, TRPM8, TRPV5, TTC9B, TUBA3D, TWIST1, TYROBP, UBQLN3, UBQLNL, VWA5B1, VXN, WFDC13, WFDC8, ZAR1
